NFS1
Homo sapiens, Harmonizome dataset CM4AI KOLF21J CRISPRi Gene Perturbation Atlas

NFS1 cysteine desulfurase. Iron-sulfur clusters are required for the function of many cellular enzymes. The proteins encoded by this gene supply inorganic sulfur to these clusters by removing the sulfur from cysteine, creating alanine in the process. This gene uses alternate in-frame translation initiation sites to generate mitochondrial forms and cytoplasmic/nuclear forms. Selection of the alternative initiation sites is determined by the cytosolic pH. The encoded proteins belong to the class-V family of pyridoxal phosphate-dependent aminotransferases. Alternatively spliced transcript variants have been described. [provided by RefSeq, Nov 2010] (NCBI Entrez Gene Database, 9054)

Set type: gene perturbation
Association: gene-gene perturbation associations by differential expression of gene A following perturbation of gene B
Measurement: gene expression by RNA-seq

Increased expression (242):
C5, IRF9, SYNM, ATAD3C, WDR64, C9orf43, ARHGAP9, CGREF1, IL1A, ZFP92, SH2D7, SLC22A8, KRTAP5-11, PRRT4, CHL1, ABCB11, GABRG1, DNAH10, PCDH9, ADAP2, MST1, IFIH1, SHD, CCDC159, RTP1,
SYPL2, UPK3A, COL20A1, HES4, INHBE, CD1D, GFRA3, ZC3H11A, CRB1, PRELP, CD274, CARD16, CILP2, VWA5B2, CELF6, SERPINE1, OR2B6, SCNN1G, ADH1A, SFXN3, FLI1, CORO1A, REN, TCAF2, HPGD,
OR1L6, LCN15, RLN1, EPOP, TUBB1, SIGLEC6, PNMA5, CASP4, CSTL1, TRPC3, APLN, PTAFR, OR2AG2, KCNJ4, SYCP3, ARHGAP30, SULT1A3, RIMBP2, SBK2, COXFA4L2, EIF2S3B, UNC93A, C2orf72, CCER2, RHCE,
DUSP8, FMO3, PLCZ1, ERVFRD-1, NBPF10, IRAG2, SMIM36, CIMIP2B, SPMIP11, PNMA6F, CSP2, NHERF4, OR52P1, H3C4, DIPK1C, SPATA46, MATCAP2, TMEM40, ASB9, GC, PCDHB11, IFIT2, PCDHB14, PDE1B, KLHL31,
KLHL33, PCDHA5, ATP13A4, EFHB, ZNF99, TLR2, TLR3, ARL14EPL, POU2F3, LTF, LRRC71, CNTFR, DMKN, CLDN23, PLEKHD1, PRR19, BHLHA9, SLC22A11, DNAJC28, THTPA, TSLP, TIGD1, SCT, ABTB1, PSKH2,
C2CD4D, C2CD4B, PCDHGA1, SHISA8, RSPH10B2, HSD17B13, HSPB2, ZMYND15, COL11A2, DCAF12L1, APOH, BRDT, EDN3, SLC38A8, TESPA1, EFCAB3, PCDH12, THBD, EMILIN1, IDI2, ALDH3A1, SLC25A34, NAT2, ERVV-2, ZNF415,
SERPINB8, ADCY4, HPGDS, LRRN4, CTSO, PENK, CFP, ZNF599, SPEF1, USP35, ITGB3, MXRA5, RIPPLY2, SLC17A8, TG, GPR61, SRD5A2, PFKFB1, LGALS4, TTC36, GALR3, ADAM29, CEACAM21, RSPH1, TP53INP2,
TMEM88, LTB4R, OVCH1, ASCL2, MAGEC3, ICAM2, THEMIS, IDNK, SLC10A4, LHX1, TRAM1L1, POTEI, AMER2, HIGD1C, S100A2, PTK6, RNF222, OXT, EPN3, PRAP1, ANKRD2, CORO6, TMEM128, VPS4B, PNPLA7,
ZNF747, BUD23, USP10, RNASEK, H2BC14, HLA-C, TULP2, AK2, CD74, TMEM250, PLEKHG1, FAM120A, MIMS2, ITGB1BP1, BTF3, POLE3, GSS, TRAPPC6A, LOC124904942, ZNF76, UBE2A, SERBP1, HMG20B, PFKL, HUNK,
RGS16, MOB3A, USP19, ZNF510, MEN1, EPHB2, NUDT9, AP1M2, NSA2, GK, SORCS1, SAAL1, TBCK, SEMA4B, MRPL4, RPL35, NHLRC2

Decreased expression (101):
AVPI1 RIPPLY3 PXK PPM1N APCDD1 NRN1L GTF2H2C ZNG1F CA2 ARSA GPA33 SIMC1 NWD2 FES VPREB3 HELZ2 GPR171 PPP1R3D FRMPD2 DOCK4 LRRTM2 SLC49A3 RAG1 RGP1 NHLH1
FAM107A SLC10A1 TMEM179 ZNF606 SPDYE18 IZUMO2 PLAUR LHCGR ZNF17 PI15 ADCK5 SYT15B COL5A1 CAV2 MAOB NFKBIE ANAPC2 HSPG2 PRKD1 FAM222A SLC35F4 PLAT BMX SEC14L4 TRHR
CBFA2T3 PAQR4 SLC24A5 GPR146 C13orf42 MVK PPIF ZC3H7A DYNC1LI2 ARRDC3 SLC9D1 TNNC2 CCDC69 ZBTB7C DUOX1 MGME1 ADM NUDT5 MUC4 MEGF10-DT NDUFAF7 STRN3 PIAS2 PAK1 MINDY2
ZBTB22 BTAF1 MAPT RERE PKD2L2 VIL1 FLRT1 SSRP1 PM20D2 COPS2 PRPF31 SART3 PFKP COPB1 APLF ZNF85 EDA ATP5IF1 TNIK RABGAP1 ATP6V0C WDR11 ESCO2 B4GALNT4 CDS1
SPTLC3
